Organism: Homo sapiens
Source: Harmonizome dataset NIBR DRUG-seq U2OS MoA Box Gene Expression Profiles
Set type: drug perturbation
Association: gene-drug perturbation associations by differential expression of gene following drug perturbation
Measurement: gene expression by RNA-seq

Increased expression (454):
FKBP1A, UCK2, CENPM, RHOG, TUBB, SNRPB, COX8A, PKIG, FES, VKORC1, LSM7, KRT17, PRRX2, SSNA1, ARF1, SERP1, TIMM17B, OAZ1, MYL6, PMM1, UBE2C, RPL18, RPS5, CIB1, RPL18A,
HSD17B10, LMNA, TBCB, SRMS, RRP9, DLGAP3, TIMP1, VPS28, HDLBP, IMPDH2, CLU, RPS18, THOC6, NDUFA11, SCAND1, POLR2J, APRT, ZNRD2, MICOS13, CIAO2B, ROMO1, NDUFA3, NTMT1, EIF5AL1, C19orf33,
PRAF2, CPNE1, RPS15, KRT80, FXYD6-FXYD2, EIF3G, PAXX, AP2S1, SAP30BP, SEC61A1, GSDMD, TAGLN, LGALS1, PTRH1, CCNI, SYNGR1, HMGA1, UBXN1, MTLN, MFAP2, GAPDH, HSPB1, BCL7C, CUEDC2, LOC112694756,
MRPL13, FAM174C, AGTRAP, WDR46, CST3, MCM6, HYAL2, KRT81, PHPT1, SNX8, MYDGF, POGK, RNF31, PRPF8, SLC52A2, MFGE8, BCAR1, KEAP1, CDC20, MVP, GNG5, NTHL1, SPANXB1, NF2, RPL28,
PLEC, PPDPF, PRDX2, BOP1, BCL2L12, SLC75A1, P4HB, GRINA, TRIM15, MAPK12, PRPF38B, LARGE2, FLOT1, EGFL7, PYCR3, METTL26, PEX39, DPM3, ATP5F1D, PDZD2, NDUFV3, THAP7, TMEM109, TUFM, PSMC3,
INTS11, EIF3C, ECI1, APLP1, NDUFA9, GET3, PLEKHG3, ATOX1, ASPSCR1, PPIE, CENPU, MPG, TOMM40, TMEM258, POLR2E, LAS1L, ATAD3A, CALR, ASL, NDUFB10, FANCE, EXOSC4, NUCB1, POLD2, PTOV1,
RPS19, MAPKAPK2, MYL9, SLC12A5, CPTP, ZSWIM8, HSPBP1, ZDHHC12, REEP6, TPSB2, PAFAH1B3, CLPTM1, RNPEP, GALE, C12orf57, C1D, UQCR11, YIF1A, ACOT7, ADRM1, NDUFA7, NAA10, CLTB, AIFM2, TPM2,
DCP1B, DYNLRB1, KCNN4, CRABP2, NRBP1, ZFPL1, LBHD1, RANGAP1, IFITM3, AGPAT2, CCDC22, MZT2A, LTBR, ACD, GNB2, GPC1, RPL37A, ERGIC3, MECR, PIEZO1, ACOD1, ELOB, FADS2, PAQR4, VAPA,
NPLOC4, KRT8, TRMU, GSK3A, UBB, TRMT2A, CFAP157, TROAP, FAAP20, CENPB, BSG, UBA1, COX6B1, UNC13D, SNRPA, CD81, NHP2, TNNI3, TRAP1, LMF2, SELENON, C1QL1, SELENOM, SLC3A2, APEH,
LINC02762, RPS27, RSL1D1, CAVIN1, COX5B, NME3, TSSC4, CAMK1, AHSA1, ZNF816, DMAP1, MEA1, S100A9, HMG20B, MED25, MZT2B, DGCR6L, DCXR, STK11IP, CNPY3, SEMA7A, KRT14, CD320, CDK11A, URM1,
NDUFB7, FBXW5, FASTKD4, RASSF7, WDR18, S100A6, CCDC124, MRPL41, CUEDC1, CLUH, TUBG1, CADM4, ATG4B, GTF3C5, HMOX2, ITGB3, TIMM44, RUVBL1, PPP4C, GALK1, COL12A1, SDC4, MAGI1, JMJD8, ACAP1,
MAPKAPK3, RTL8A, LAGE3, NUDC, YIF1B, NAPRT, PNKD, P3H1, DFFA, CLPP, DAZAP1, AEBP1, PFDN6, FIBCD1, MTFP1, FUOM, NLE1, AXL, FAM50A, TRIM28, TIMM8B, MICA, TSPAN4, DDRGK1, IRF3,
C19orf81, PCYT2, DHX37, LRWD1, SUMF2, NPPC, KRT18, PRMT1, ISOC2, SHANK3, RMND5B, C6orf136, FAM193A, PI4KB, PDLIM4, PMEPA1, BAG6, SEC16A, WASF2, RABAC1, CD151, TRIM27, RNASEK, EMP3, CORO1B,
BOK, PINX1, NAA38, PLXNB2, TAGLN2, TMEM222, FKBP2, NAT14, BCAT2, NDUFV1, PHGDH, PLPP2, NELFB, EEF1A2, MMP23B, HM13, UQCRC1, BCL2L2-PABPN1, TMED1, PKMYT1, ADGRE5, THY1, PRPF31, AURKAIP1, RRP7A,
KLC4, SIGMAR1, PLCD1, SPATA33, ADAMTSL5, DDIT4, ADGRL1, WNT6, ENDOV, SNRNP70, LAMP1, RNF25, PCSK7, LAMTOR1, ZNF740, NUBP2, CTSH, C8orf33, DESI2, SNRPD2, HAGHL, ERI3, ARHGEF40, UBTD1, MAP7D1,
NDST1, TPGS1, MAIP1, DNLZ, MRPL23, SHISA5, TCOF1, SMARCC2, ESRRA, TMEM9, TMEM205, YDJC, WRAP53, GADD45GIP1, PPP5C, ARHGEF16, C6orf15, MRPL4, NPRL3, RAD9A, SSBP4, BLVRB, MYL2, ARFRP1, GRK6,
APBB1, TMEM214, COA8, METRN, RPL38, MRPL30, EIF4EBP1, RPL36, DLGAP4, SPOUT1, DHX30, ALKBH7, TAF15, POLR2L, DDOST, COMT, MRPS34, MAP2K2, PES1, EXOSC5, C1QTNF2, MRPL24, SDSL, EHBP1L1, GRWD1,
ZYX, SPATA20, TGM2, PCOLCE, RPL35A, RPS19BP1, DHX34, MVB12A, RPL41, MCRS1, UBE2L3, EDF1, SSR4, VPS51, SLC39A3, HRAS, ASB6, CDC37, CCT7, GATD1, RPP21, AP1M2, DAB2IP, IMPDH1, COMMD4,
SEMA4B, MBOAT7, OBSL1, ETFB

Decreased expression (856):
OSBPL9, RPL23, RPS4X, ENOPH1, RAN, RPS12, TYMS, COA4, ZNHIT3, FTH1, DDX5, LRRC37B, TPT1, CDKN2C, EIF1, GXYLT1, PLAC8, RPS23, RPS8, PNRC2, EIF3L, PATL1, NBEAL1, PRDX3, EI24,
TAF1D, UBE2E3, NFKBIA, BEST1, TPM1, TPGS2, B2M, CLPTM1L, EMC3, EEF1D, TENT4A, PCLAF, PARN, RMP64, STMN1, RPL4, SFR1, ZFAND5, FANCF, TMEM263, NPR2, DDX17, PBRM1, GINS1, VAMP1,
RILPL2, PDCD10, RPS27A, ATP6V1G1, RPL32, ATXN1L, RPL5, TMA7, PTGES3, MAGEA3, EIF4G2, MAGEA1, CNBP, MRFAP1, SRSF2, RHOBTB3, YTHDF3, RNF11, SMIM8, CASP7, YWHAQ, RPS6, MTHFD2, TSLIG3B, MSL3,
EIF4E2, RPL27A, RPS20, ITGAE, ARPP19, GFM2, HSF2, LAMTOR3, CTBP2, RAB5IF, CDC42, SRSF3, FSTL1, COASY, PMPCB, PITPNB, RPS17, COPS5, CDKN3, BUB3, TFG, LRRC42, C1orf52, EEF1A1, OLA1,
CAB39, ATP5PB, RPL7, CCZ1B, SRSF9, GTF2IRD2B, TSPAN6, RNF7, CGRRF1, AKR1B1, LAP3, CRLF3, MRPL35, CHCHD7, HMGN3, MORF4L2, RPL9, SLC25A5, NHSL2, XPO1, LTAP1, PINK1, PYURF, SUMO2, MAGEF1,
FBXO7, CNN3, GART, TMED10, YBX3, LRP12, RXYLT1, NDN, RRM2, PPP1CC, CTR9, TARDBP, PPP1R11, GLRX, TRNAU1AP, TMEM106B, ACTL6A, RPS13, UBA2, GABARAPL2, TRIM33, MOB1A, BNIP2, ANXA5, CBLL1,
MAPK8, TRAM1, MORF4L1, ZNF248, NPC2, OIP5, CCNL2, RTN4, ARPC5, CEP57, SNAP23, SCCPDH, RPL3, JPT2, C5orf24, MELK, TYW3, CCNQ, CAPN2, USP25, POLR1A, HACD3, TIMM9, SRFBP1, RCN1,
RBM12, TMEM98, ZNF512, YME1L1, ILF2, METTL5, RSRP1, ENAH, SMIM12, AMIGO2, ATP6V1E1, PPP1R2, CTPS1, PPP2R5C, RAP1A, TP53BP2, CDKN2D, ADIPOR2, LAMTOR5, VMP1, POM121C, PSMD9, DNAJA1, USP14, GXYLT2,
ARPC1A, MAGEA4, TZMP1, WTAP, ZWINT, IMMT, CAPZA1, VPS54, ASPM, PRAME, APBB2, GLO1, FTSJ1, SBF2, ARL5B, GPSM2, CWC25, EIF5, DR1, LSM5, STAMBP, EML4, HOXA11, CCT4, CIAO2A,
NDUFB3, NLRP2B, RND3, LDHB, PPIC, ZNF487, JTB, GLRX5, PLIN4, CDK2AP1, SNX2, OSBPL10, QRICH1, IFT52, USP46, IFT20, ST6GALNAC5, CKS1B, RHNO1, CISD1, DCUN1D4, PSMG2, MYO18A, ATPSCKMT, SEPTIN7,
TSC22D1, MTPN, SLC35E3, PCNX1, DNAJB11, YTHDF1, CHCHD2, VAMP7, SND1, ERO1A, CFH, ANKRD27, GPN1, LSM1, GID8, C12orf75, GNB1, BOD1L1, YBX1, RP9, E2F6, RNASE7, DERPC, SLC30A9, ERRFI1,
OXR1, RPS27L, RPS3A, PPP3CB, ARFGEF1, DCAF4, RBM3, GGH, ERVK3-1, FAM162A, CENPF, RRAGA, TBPL1, UQCRH, UHMK1, C1QBP, SCGB1D1, CCNG1, SPTY2D1, SOD1, PITX2, RPL10A, GSTM3, CHORDC1, VBP1,
SLC39A6, NOA1, DAB2, CAV1, EIF4A2, DSTN, UBL4A, CAPRIN1, NBDY, SFPQ, OGFRL1, TMEM50B, CUL3, KTN1, AZIN2, LLPH, PABPC4, GNPDA1, CNBD2, SMYD2, FBXL3, CCDC85C, SMIM15, UQCRQ, HINT1,
TMEM230, ZXDB, CCNT2, SKA2, POMGNT2, RFK, NUP133, CCNG2, BLOC1S6, PGK1, URI1, WDR91, ZNF672, PTS, MAEA, PRICKLE2, SKP1, PPP2R5E, PXMP2, SLAIN2, FEN1, TACC3, HGSNAT, DIP2B, CHCHD1,
ATP11B, TTC39C, DCUN1D5, CYCS, STRADA, GTF3A, SLTM, GTF2A2, PALLD, SPATS2L, RPS7, POP5, LUC7L3, CNIH1, MSMO1, ARPC2, CERS6, HIGD1A, SIN3A, MPC1, SLC25A3, MTCH1, ATP5PF, UBE2D3, ATP6V1C2,
LDHA, SEPTIN11, TMEM14A, STAU1, POLE2, PCNP, ARHGEF10L, BORA, GBE1, ALS2, PDCD5, METTL21A, EFR3A, DNAJC19, RAB30, U2SURP, ERBIN, ZNF652, UGDH, DHX9, MRPL15, FCSK, NIF3L1, CUL4B, NAA35,
CAP1, PRELID3B, C14orf119, KIF5B, GINM1, MFAP3L, DDX27, COG3, ZC3H15, ALDH18A1, TMEM70, TM2D2, ISCA1, LETMD1, SNX5, SRSF4, KIF4A, UBAP2, SLC22A5, BIRC5, MFSD11, PTRH2, VDAC3, BPTF, SSRP1,
MAMSTR, TAF7, PIGC, NFYA, BTG3, BCL10, FAM156B, GBA2, TRA2B, NUSAP1, PHLDB2, COMMD7, IDI1, KNSTRN, ATP6V1A, SRP14, SH3BP4, ORC6, HOXB3, CCNYL1, RACGAP1, POLR1B, RPS24, ENC1, CLPX,
RAB14, CALM2, TSPAN3, CFAP58, BCOR, DNAJC3, NCF2, SNW1, MEMO1, FAM120B, WDR41, PPP2CB, HNRNPH1, CCDC90B, SMARCA5, RTRAF, ATP5MC3, ADNP, MYL12A, RPL11, SLU7, ETNK1, RPL6, STAT1, FAM185A,
TMEM68, ANAPC13, MRFAP1L1, CYFIP1, ZBTB5, COA3, PPA1, ACTG1, FOXN3, PDCD6IP, GATAD1, CRLS1, CCDC43, NIN, ZNF260, PSMC6, HEBP1, TRAPPC11, FOXF2, PNMA1, LDHD, ERCC8, DGUOK, SMC4, AKAP9,
UBAP1, TRMT10C, PDIA6, FBXO9, EIF4EBP2, MTX2, SPG21, CTIF, DYNLL1, ITGB1, BAG2, MED4, PPP4R3B, FAM111A, KDM5A, ENGASE, KCTD3, TMSB4X, NQO1, EDN1, DENR, RAD21, STX17, ARMCX3, NCK2,
ALKBH3, AMN1, PPP6R3, RFC5, AIMP1, GDAP2, DBI, THUMPD2, PLCXD1, PABPC1, SLC25A21, CTSF, PREPL, EXOSC8, UBE2H, ARFGAP3, SPARC, HIC2, HUNK, PLK2, MAP2K1, REXO2, RABEP1, CCNA2, CGGBP1,
CDCA8, TMEM176A, RNF4, WRNIP1, MAGEA12, RBMX, TMX2, SNX18, SEC61B, HERPUD1, PTEN, MTMR12, HDAC1, LAYN, HDGFL3, USP21, GINS2, YWHAH, RIC1, CCT6A, KCNK1, COA1, NUF2, KLHL12, QSER1,
PYDC1, SNX4, LAPTM4B, PRIM2, CDK6, CSDE1, ZNF347, ZHX1, MRPL20, TRIM45, CCDC74A, ABI2, ING1, FBN2, ARMC10, SERBP1, RPF2, GABARAP, PDCD2, NDRG1, SHOC2, POLR2B, DPH3, MTMR10, PMS1,
AP2B1, OCIAD1, USP48, RNF141, MESD, ZNF621, MGST1, TWSG1, NFATC1, SAV1, BRD7, TMED2, PPP6C, PPP2R1B, RBM39, SESN3, SEC11A, MPC2, NACA, SVBP, FEZ2, AVL9, ARL6IP1, TUT4, JAM2,
MAPK9, CROT, MAPK1IP1L, HAUS2, CDK8, CCDC25, COMMD6, TYW2, APBB3, MOK, MFF, GTF3C4, PAPOLA, DCUN1D2, EPB41L4B, TTL, ZNF761, MAP1LC3B, GATA6, CDC6, TMEM106C, PRPSAP2, NCBP2AS2, ANXA4, COX6C,
FRMD6, TCP1, TXNL4A, NADK2, PGM1, KXD1, RAB32, APPBP2, CLTC, GNAS, KPNA1, TM2D3, ATG5, EIF2S2, NKX3-1, THRAP3, UBE2E2, AGPAT5, PARVA, TM4SF1, ADNP2, TTC3, ERLIN2, ERCC6L, CMAS,
SFXN2, TRIM44, RHOB, MAF, C3orf38, FUNDC1, PSMD10, PARD6G, SLBP, CAMTA1, KIF1B, MAN2A1, SMCR8, IRF2BP2, PJA1, NAP1L1, DIPK1A, TCEAL8, GTF3C6, MCM3, RIMKLB, SIVA1, HNRNPH2, NSD3, NACA2,
WASHC5, DAZAP2, XPOT, ZC3H8, TMEM25, MTUS1, MOB3B, FAM20B, RAB8B, ACAD9, PPIA, EID1, EIF3F, USO1, SPAG5, ITGB3BP, AGTPBP1, THRA, EEF1B2, SLC38A2, HSBP1, MRM2, SH3BGRL, RAB2A, FAXC,
ZSCAN29, RBBP8, DPM1, MED14, HMGN4, HIF1A, ZNF77, DDX55, MRTFB, ZSWIM7, PSMD7, MDM4, TRIP12, GPBP1L1, TOX2, YY1, HP1BP3, COX7C, PRICKLE1, RNF103-CHMP3, ATP5F1C, PCMT1, STARD3NL, WSB2, ACVR2B,
CBX5, STK33, DNAJC25-GNG10, CNIH3, ZFAND3, TMEM203, RASA3, RPAP1, VPS26B, BET1, MRPS30, CHAC2, GDNF, ANAPC11, METAP1, GOPC, POLE3, FHL2, VEGFA, KLHL9, MBTPS1, CTTNBP2NL, ABCD4, CELF1, ABCD3,
CDK2, SEC13, ZNF451, KCNH8, CD46, L3HYPDH, MFN2, RAD23B, GCLC, LEPROT, RMP24, TUBB6, EPM2AIP1, ANP32B, GTF2F2, COA6, BTN3A3, RPSA, CAMSAP2, DPP8, TBC1D23, RHEB, OCIAD2, LY6K, PBDC1,
TIGD6, GPR75-ASB3, SMARCC1, ADRA1B, EGFLAM, SMIM13, POLR1E, CBX3, CHML, CCDC71, GOLGA4, RRM2B, SLC30A7, TSPAN31, TADA3, GPATCH11, KLHL2, ATRX, AZIN1, SDCBP, CNOT6, PITHD1, TAF9, TMEM237, RELL1,
MIB1, COTL1, DTD1, SNN, DUT, SHQ1, CASC3, MMAB, SLC44A1, TCEAL9, RSAD1, YIPF5, MCFD2, BBS4, E2F4, TLK2, PRDM15, TMPO, GLCE, C19orf12, ACADM, VDAC2, GLYAT, FAM117A, CARNMT1,
PBK, COPS3, TMEM164, PFDN5, TIMM8A, ELAVL1

Set: AB-84-PK04_0.1uM
Dose=0.1uM, 8-(2,4-dimethylpyrimidin-5-yl)-N-[(2-fluoro-6-methoxyphenyl)methyl]-[1,2,4]triazolo[4,3-a]pyridin-5-amine, EED gene inhibitor targeting EED (Novartis, 132256889)
Link: https://pubchem.ncbi.nlm.nih.gov/compound/132256889
